Gene list: RMC-6236_SNU-423
Species: Homo sapiens
Database: Harmonizome dataset Tahoe Therapeutics Tahoe 100M Perturbation Atlas
Description: RMC-6236 perturbation in SNU-423 cell line (Tahoe Therapeutics)
Set type: drug perturbation
Association: gene-drug perturbation associations by differential expression of gene following drug perturbation
Measurement: gene expression by RNA-seq

Increased expression (100):
- FTH1 (ferritin heavy chain 1)
- MYH9 (myosin heavy chain 9)
- EEF2 (eukaryotic translation elongation factor 2)
- HSP90AB1 (heat shock protein 90 alpha family class B member 1)
- DCBLD2 (discoidin, CUB and LCCL domain containing 2)
- HDAC9 (histone deacetylase 9)
- ARRDC3 (arrestin domain containing 3)
- TIPARP (TCDD inducible poly(ADP-ribose) polymerase)
- BICC1 (BicC family RNA binding protein 1)
- SFTPA2 (surfactant protein A2)
- IFIT2 (interferon induced protein with tetratricopeptide repeats 2)
- VCAN (versican)
- ETS1 (ETS proto-oncogene 1, transcription factor)
- STAT1 (signal transducer and activator of transcription 1)
- SERPINE1 (serpin family E member 1)
- SMAD3 (SMAD family member 3)
- LOC102724023 (glutamine amidotransferase class 1 domain containing 3B)
- TMSB4X (thymosin beta 4 X-linked)
- SPTBN1 (spectrin beta, non-erythrocytic 1)
- IFIT3 (interferon induced protein with tetratricopeptide repeats 3)
- EEF1A1 (eukaryotic translation elongation factor 1 alpha 1)
- NPM1 (nucleophosmin 1)
- NFATC2 (nuclear factor of activated T cells 2)
- HIVEP2 (HIVEP zinc finger 2)
- CD44 (CD44 molecule (IN blood group))
- COL6A3 (collagen type VI alpha 3 chain)
- SYNJ2 (synaptojanin 2)
- PPP1R15A (protein phosphatase 1 regulatory subunit 15A)
- ZBTB38 (zinc finger and BTB domain containing 38)
- PLOD2 (procollagen-lysine,2-oxoglutarate 5-dioxygenase 2)
- PARP14 (poly(ADP-ribose) polymerase family member 14)
- TXNIP (thioredoxin interacting protein)
- RUNX1 (RUNX family transcription factor 1)
- PALM2AKAP2 (PALM2 and AKAP2 fusion)
- CTSB (cathepsin B)
- RFX3 (regulatory factor X3)
- VEGFA (vascular endothelial growth factor A)
- EIF2AK2 (eukaryotic translation initiation factor 2 alpha kinase 2)
- FLNA (filamin A)
- IGFN1 (immunoglobulin like and fibronectin type III domain containing 1)
- ATF3 (activating transcription factor 3)
- EIF4G2 (eukaryotic translation initiation factor 4 gamma 2)
- MX1 (MX dynamin like GTPase 1)
- THBS1 (thrombospondin 1)
- STC1 (stanniocalcin 1)
- TRIM55 (tripartite motif containing 55)
- WEE1 (WEE1 G2 checkpoint kinase)
- SVIL (supervillin)
- MBNL1 (muscleblind like splicing regulator 1)
- NAMPT (nicotinamide phosphoribosyltransferase)
- ANKRD28 (ankyrin repeat domain 28)
- SHB (SH2 domain containing adaptor protein B)
- SRRM2 (serine/arginine repetitive matrix 2)
- PLSCR1 (phospholipid scramblase 1)
- SAMD9 (sterile alpha motif domain containing 9)
- IFIT1 (interferon induced protein with tetratricopeptide repeats 1)
- IFI16 (interferon gamma inducible protein 16)
- BIRC3 (baculoviral IAP repeat containing 3)
- NFE2L2 (NFE2 like bZIP transcription factor 2)
- PCBP2 (poly(rC) binding protein 2)
- HNRNPA1 (heterogeneous nuclear ribonucleoprotein A1)
- KLF6 (KLF transcription factor 6)
- IGFBP7 (insulin like growth factor binding protein 7)
- ANKRD1 (ankyrin repeat domain 1)
- EIF4B (eukaryotic translation initiation factor 4B)
- MT1X (metallothionein 1X)
- MAP3K5 (mitogen-activated protein kinase kinase kinase 5)
- GPC6 (glypican 6)
- RIGI (RNA sensor RIG-I)
- HSP90AA1 (heat shock protein 90 alpha family class A member 1)
- USP9X (ubiquitin specific peptidase 9 X-linked)
- CAMK1D (calcium/calmodulin dependent protein kinase ID)
- NFE2L1 (NFE2 like bZIP transcription factor 1)
- SERPINB2 (serpin family B member 2)
- PCLO (piccolo presynaptic cytomatrix protein)
- RPS2 (ribosomal protein S2)
- SON (SON DNA and RNA binding protein)
- HSPA8 (heat shock protein family A (Hsp70) member 8)
- IL1R1 (interleukin 1 receptor type 1)
- NEDD4L (NEDD4 like E3 ubiquitin protein ligase)
- CYP1B1 (cytochrome P450 family 1 subfamily B member 1)
- BASP1 (brain abundant membrane attached signal protein 1)
- RPS18 (ribosomal protein S18)
- CD59 (CD59 molecule (CD59 blood group))
- ITGA2 (integrin subunit alpha 2)
- TPM3 (tropomyosin 3)
- SOX9 (SRY-box transcription factor 9)
- ZNF608 (zinc finger protein 608)
- AHNAK2 (AHNAK nucleoprotein 2)
- GPR176 (G protein-coupled receptor 176)
- CREB5 (cAMP responsive element binding protein 5)
- PLIN2 (perilipin 2)
- NTN4 (netrin 4)
- ADAR (adenosine deaminase RNA specific)
- TGFBR1 (transforming growth factor beta receptor 1)
- SP100 (SP100 nuclear body protein)
- OAS3 (2'-5'-oligoadenylate synthetase 3)
- METTL15 (methyltransferase 15, mitochondrial 12S rRNA N4-cytidine)
- PMP22 (peripheral myelin protein 22)
- TNFAIP3 (TNF alpha induced protein 3)

Decreased expression (100):
- GAPDH (glyceraldehyde-3-phosphate dehydrogenase)
- VIM (vimentin)
- HLA-B (major histocompatibility complex, class I, B)
- HSPA5 (heat shock protein family A (Hsp70) member 5)
- FTL (ferritin light chain)
- SOD2 (superoxide dismutase 2)
- IER3 (immediate early response 3)
- SCD (stearoyl-CoA desaturase)
- KCNMA1 (potassium calcium-activated channel subfamily M alpha 1)
- TPT1 (tumor protein, translationally-controlled 1)
- RPS6 (ribosomal protein S6)
- PTMA (prothymosin alpha)
- TMSB10 (thymosin beta 10)
- HSP90B1 (heat shock protein 90 beta family member 1)
- FRMD4A (FERM domain containing 4A)
- CADM1 (cell adhesion molecule 1)
- RPS8 (ribosomal protein S8)
- P4HA2 (prolyl 4-hydroxylase subunit alpha 2)
- RPS24 (ribosomal protein S24)
- ACTG1 (actin gamma 1)
- GBE1 (1,4-alpha-glucan branching enzyme 1)
- GNAS (GNAS complex locus)
- SDK1 (sidekick cell adhesion molecule 1)
- RPS23 (ribosomal protein S23)
- TRIO (trio Rho guanine nucleotide exchange factor)
- FRMPD4 (FERM and PDZ domain containing 4)
- ZMYND8 (zinc finger MYND-type containing 8)
- P4HB (prolyl 4-hydroxylase subunit beta)
- HLA-A (major histocompatibility complex, class I, A)
- LRRFIP1 (LRR binding FLII interacting protein 1)
- RPL35A (ribosomal protein L35a)
- SLC38A2 (solute carrier family 38 member 2)
- NDRG1 (N-myc downstream regulated 1)
- IGFBP3 (insulin like growth factor binding protein 3)
- RPL37A (ribosomal protein L37a)
- PDE10A (phosphodiesterase 10A)
- TPM4 (tropomyosin 4)
- RPL23 (ribosomal protein L23)
- RPLP2 (ribosomal protein lateral stalk subunit P2)
- TANC2 (tetratricopeptide repeat, ankyrin repeat and coiled-coil containing 2)
- RPL36A (ribosomal protein L36a)
- RPLP1 (ribosomal protein lateral stalk subunit P1)
- PGK1 (phosphoglycerate kinase 1)
- IQCJ-SCHIP1 (IQCJ-SCHIP1 readthrough)
- RABGEF1 (RAB guanine nucleotide exchange factor 1)
- RPS13 (ribosomal protein S13)
- RPS25 (ribosomal protein S25)
- RPL31 (ribosomal protein L31)
- CTSD (cathepsin D)
- ERO1A (endoplasmic reticulum oxidoreductase 1 alpha)
- ZFAND3 (zinc finger AN1-type containing 3)
- RAB1A (RAB1A, member RAS oncogene family)
- RPS29 (ribosomal protein S29)
- GOLGA4 (golgin A4)
- DIAPH2 (diaphanous related formin 2)
- INSIG1 (insulin induced gene 1)
- WSB1 (WD repeat and SOCS box containing 1)
- DST (dystonin)
- UBC (ubiquitin C)
- PKM (pyruvate kinase M1/2)
- NPEPPS (aminopeptidase puromycin sensitive)
- AGAP1 (ArfGAP with GTPase domain, ankyrin repeat and PH domain 1)
- KPNB1 (karyopherin subunit beta 1)
- UGCG (UDP-glucose ceramide glucosyltransferase)
- RPS10 (ribosomal protein S10)
- RPL38 (ribosomal protein L38)
- FBXO11 (F-box protein 11)
- RPS19 (ribosomal protein S19)
- AFF3 (ALF transcription elongation factor 3)
- EGFR (epidermal growth factor receptor)
- WTAP (WT1 associated protein)
- RTN4 (reticulon 4)
- ELL2 (elongation factor for RNA polymerase II 2)
- RAI14 (retinoic acid induced 14)
- ENO2 (enolase 2)
- GNB1 (G protein subunit beta 1)
- PFKFB4 (6-phosphofructo-2-kinase/fructose-2,6-biphosphatase 4)
- SETD5 (SET domain containing 5)
- SLC38A1 (solute carrier family 38 member 1)
- RPL9 (ribosomal protein L9)
- ABI3BP (ABI family member 3 binding protein)
- FNDC3B (fibronectin type III domain containing 3B)
- CDH13 (cadherin 13)
- RPL7A (ribosomal protein L7a)
- LOX (lysyl oxidase)
- PABPC1 (poly(A) binding protein cytoplasmic 1)
- TAOK1 (TAO kinase 1)
- RPS21 (ribosomal protein S21)
- RPL34 (ribosomal protein L34)
- TRPC4AP (transient receptor potential cation channel subfamily C member 4 associated protein)
- HMGA1 (high mobility group AT-hook 1)
- DLG1 (discs large MAGUK scaffold protein 1)
- RPL19 (ribosomal protein L19)
- TUBB (tubulin beta class I)
- HERC4 (HECT and RLD domain containing E3 ubiquitin protein ligase 4)
- KDM5B (lysine demethylase 5B)
- EGR1 (early growth response 1)
- BTG1 (BTG anti-proliferation factor 1)
- RBCK1 (RANBP2-type and C3HC4-type zinc finger containing 1)
- SPDYA (speedy/RINGO cell cycle regulator family member A)
